Transcriptional Quiescent Muscle Vivo GSE97399 3
Mus musculus, Enrichr library RNAseq Automatic GEO Signatures Mouse

Study: GSE97399
Set type: genes differentially expressed between conditions of a GEO RNA-seq study

Up-regulated or higher (250):
GM20425, Mettl21c, Sec23a, Gstm2, Mup10, Ufl1, Cd24a, Pon3, Ctsd, Scp2, Tcta, Cyp27a1, Bloc1s6, Eapp, Eif2s3y, Sel1l3, Aqp4, Parl, Psmd10, Mtif3, Slc44a2, Aifm1, Sspn, Lsmem1, Calm1,
AI987944, Zfp433, Atg9a, Slc36a2, Serpinb1a, Stxbp3, Rtn4, Atp1b2, 2010003K11Rik, Pdpr, Clec16a, Lamtor5, Phka1, Cidec, Atp6v1g1, Pcmt1, Thrsp, Acsl1, Smpdl3a, Phkb, Spp1, Alad, Cep19, Sypl1, Cimap1d,
Dbi, Prxl2a, Ghr, Sema3c, Nexn, Tacc2, Egf, Apoc1, Chac2, Gpd2, Kcnf1, Ttll7, Art3, Emc4, Sugt1, Agpat2, Oma1, Cyp2e1, Mgst1, Pex11b, Dhrs7b, Kif1b, Pdlim5, Pstk, Rdh14,
Dapk2, Mbnl1, Acad11, Prnp, Gfm2, Slc33a2, Serpina3b, Adi1, Snrnp27, Mrpl21, Zfp708, Pja2, Brcc3, Arxes2, Syngr2, Snx13, Tmem100, Amy1, Ddx3y, Echs1, Svil, Rnf115, H1f0, Xtbd1, Pcx,
Acadsb, Cdkal1, Mapk1ip1, Gm10052, Mmd, Pdhx, Abcd2, Slc25a20, Ubb-ps, Eepd1, G0s2, Cdo1, Etfdh, Bsg, Ublcp1, Arhgef6, Kbtbd3, Clpx, AI597479, Mrpl22, Dlat, Ktn1, Myh7, Thap3, Ltb,
4921524J17Rik, Dld, Pdcd5-ps, Agl, Pik3ip1, Tigar, Mylk4, Ndufa1, Acp5, BC023105, Prkag1, Tmx2, Cpt2, Atl2, Ces1d, Uaca, Ucp1, Tmem140, Ephx2, Slc7a10, Unc45b, Idh1, Gpcpd1, Fxyd1, Mmaa,
Taldo1, Oat, Crot, Sccpdh, Tmco1, St3gal6, Mup18, Cfd, Atp6v1d, Wfdc1, Plcd4, Klf15, Msantd4, Prss23, Chchd1, Rnf128, Tmub1, BC003965, Cd55, Mmut, Fbxo9, Fibin, Zc3h8, Extl1, Atp6v1e1,
Retreg1, Cpt1b, Ppp3r1, Slc41a3, Acad8, Ttc33, Mrpl33, Apool, Cnst, Lep, Ubl7, Osgepl1, Fxr1, Actr3b, Fkbp5, Rxylt1, Mrps18c, Tstd3, Clcn3, Atp6v1c1, Fez2, Ostm1, Ssna1, C2cd2, Mettl21e,
Fra10ac1, Zfp467, Enpp4, Slc16a3, Tsc22d3, Ddo, Egflam, Cgrrf1, Ehbp1l1, Rbp4, Atg4a, Serpina3e-ps, Gm4841, Ppp2r3a, Camk2a, Pnpla3, Pts, Nqo1, Gm5537, Emc2, Macrod2, Tmbim4, Tmem45b, Coq3, Sar1b,
1600014C10Rik, Mpp3, Cpa3, Pgcka1, Hadhb, Alas1, F830016B08Rik, Gfm1, Tango2, Pccb, Psmd5, Dgat2, Taco1, Fbp2, Tmem117, Klhl33, Hp, Tspan8, Psma1, Pck1, Pex13, Crbn, Scd1, Lgals12, Slc25a35

Down-regulated or lower (250):
Actn4, Adamts10, Adarb1, Adgra2, Akt1, Ankrd11, Ankrd29, Arhgap23, Arhgap28, Arid5a, Arid5b, Arl13b, Arl4d, Armcx2, Asap3, Atf3, Atp13a3, Atxn2l, B4galt5, Baz1a, BC024978, Bcl3, Bmp1, Bptf, Braf,
Brd2, Btg1, Btg2, CAAA01147332.1, Calcr, Cald1, Ccn2, Ccnl1, Cdc42ep1, Cdk14, Cdr2l, Cebpd, Chodl, Cic, Ckap4, Clcf1, Clmn, Clstn1, Cmip, Col16a1, Col5a1, Coq8b, Csrnp1, Csrp1, Cxcl1,
Ddx17, Dennd2a, Dhcr24, Dnajb1, Dot1l, Drp2, Dtx4, Edn3, Eef1a1, Egr1, Egr2, Emp1, Erdr1x, Errfi1, Erf, F2r, Fam168b, Fam193b, Fbrs, Fbrsl1, Fgfr1, Fgfr4, Flna, Fos, Fosb,
Fosl2, Frmd6, Fscn1, Fyn, Gadd45b, Gas1, Gcc1, Gem, Git1, Gli2, Gm12895, Gm12896, Gm13889, Gna12, Gprc5a, Gpsm1, Gxylt2, Has1, Heca, Heyl, Hid1, Hk1, Hmcn2, Hsp90aa1, Hspa1a,
Hspa1b, Ier2, Ier5, Igf1r, Ikzf4, Il4ra, Irs2, Itga5, Itpkc, Jdp2, Jmjd1c, Junb, Jund, Kdm6b, Kirrel1, Klf4, Kmt2a, Litaf, Lmna, Ltbp4, Maff, Mafk, Map2, Map3k6, Map4k4,
Marcks, Mark4, Mbd2, Medag, Megf10, Mest, Mprip, Msc, Mt2, Myd88, Nav1, Nckap5l, Ncoa1, Ncor2, Ndrg1, Nfat5, Nfatc2, Nfkb1, Nfkb2, Nfkbiz, Nherf1, Myc, Notch1, Notch3, Nsd3,
Ntn4, Olfml2b, Id3, Osmr, Pakap, Pax7, Pcf11, Pcnx3, Pde1c, Pde3a, Pdlim4, Pdpn, Phlda1, Piezo1, Plekhg2, Plekhm2, Plekho2, Plk3, Plxnd1, Pmepa1, Pold4, Ppp1r12c, Ppp1r15a, Ppp2cb, Pkd1,
Prkx, Prox1, Ptgfrn, Ptpn12, Ptprf, Purb, Pvr, Pxdc1, Rbm12, Rbms3, Rela, Relb, Rhoj, Ripk1, Zfp36, Rnf19b, RP23-402O17.1, Rpl3, Rrbp1, Runx1, Rybp, S100a10, Safb2, Samd4b, Sbno2,
Scn5a, Sdc4, Sema6a, Sertad1, Sfpq, Sik1, Ski, Skil, Slc41a1, Slco2a1, Smc1a, Smim3, Smo, Sntb2, Socs1, Socs3, Sowahc, Sox11, Spats2l, Sphk1, Spred1, Spry1, Spry4, Srxn1, Stx11,
Sytl2, Tagln, Tagln2, Tanc2, Tgif1, Tnfrsf1a, Trib1, Trrap, Tshz3, Ttpal, Ubn1, Ugcg, Unc45a, Vcam1, Wipf1, Wsb1, Wtip, Zc3h12a, Zcchc14, Zfp36l1, Zfp36l2, Zfp704, Zhx3, Zswim4, Zyx
